IFNA-SKBR3
Homo sapiens, Enrichr library LINCS L1000 Ligand Perturbations

Set type: genes differentially expressed after treatment with a ligand
Resource: https://clue.io/

Up-regulated or higher (138):
RGS1 NMI GSAP IFIT1 OAS2 BST2 STAT3 CCL2 MYD88 TRIM22 ISG15 AZGP1 SP110 IFITM1 IRF1 CCL8 LGALS3BP USP18 OASL IFIT3 IFIT2 CA12 APOL6 IRF7 APOL2
KLF6 LEF1 ERAP2 HLA-B GMPR SERPINA3 ZFP36 C3 SLC43A3 TAP1 HLA-G DSE CBR3 TRIM21 TLR3 PLSCR1 HLA-C SAMD9 CEBPD IFITM3 LAP3 GBP2 HLA-F SERPINE2 LIPA
LAMP3 SRGN TDRD7 CCN2 IDO1 PSME1 ADAR IFIT5 TAP2 TGFBI PSMB8 BTN3A3 NAMPT RSAD2 CASP7 SERPINB9 UBE2L6 HCP5 STAT1 OAS3 TRIM14 CXCL11 PLAAT4 BHLHE40 SERPING1
DDX60 APOL1 WARS1 LPAR6 HLA-E PSMB9 ATF3 GLRX IFI6 UBA7 MVP CDKN1A CXCL9 MCUB RTP4 SHFL RIGI TRD GDF15 NNMT APOL3 TRANK1 SP140L OAS1 CA2
C1R IFI27 SOD2 CFB CASP1 IFITM2 CEMIP2 IFI16 PARP12 EIF2AK2 IFI35 TRIM38 C1S HERC6 XAF1 IFI44 TYMP H2BC5 IFIH1 CCDC92 CD74 SAMHD1 SP100 GBP1 MX2
PHF11 BTN3A2 PSMB10 DDX3Y HERC5 IFI44L CXCL10 ISG20 TNFSF10 APOBEC3G LY6E TNFAIP3 IRF9

Down-regulated or lower (159):
RRAGD, CCND1, GUCY1A1, CDC42, MAGEA3, TYMS, PCNA, DSP, IGHD, YWHAE, ASCL1, LYVE1, MYO5C, PTPRK, DDAH1, FKBP1A, NAP1L1, CXCL8, AZU1, COTL1, CTBP1, NR1D2, ELF5, CALR, MERTK,
FOLR1, SLPI, SYT11, TLR4, HSP90AA1, SCG3, LIMCH1, CSNK2A1, CITED2, FABP4, TPD52L1, PEG10, TCF7L1, LHX2, ITGAM, FOXG1, CD36, COLEC12, SHANK2, FMO2, PRKCA, PIP5K1B, HAPLN1, DLK1, BEX1,
SAMD4A, CCNI, DDX17, PDE2A, TUBB2B, NR2F2, CXCL12, GPC3, BMP7, RELN, NAP1L3, ANP32A, CPD, C14orf132, PFN2, PDIA3, OLFM1, SMC1A, EIF5A, CHRDL1, APLP2, PNMA8A, MAGEA6, RPA3, CD24,
CDH1, EIF5, GULP1, COL6A1, ADARB1, ACOT9, KCNMA1, PLCB4, EPB41L4B, WIF1, TM4SF1, ACTA2, VCAN, HOXA5, FOXC1, ZNF83, PCYOX1L, ROBO1, ARL6IP5, ICA1, DHFR, NFIB, RGS5, GOLGA8A, EIF2S3,
MSX1, MS4A1, ARL4A, TSC22D3, PAMR1, RNF167, RAD21, ADGRF5, PRSS21, EIF4B, PPP2R2B, KPNB1, MAGEA12, PABPC3, RGS4, ADH1B, FRZB, MXRA7, ZSCAN18, ADGRG2, ARB2A, ATRN, OSBPL1A, CDKN1B, SLBP,
EIF3L, PLIN1, PDGFRA, SPR, CCL21, HOXB7, PTCH1, DDHD2, DKK1, CRABP2, CAPRIN1, ACTR2, RUNX1T1, DUT, SRSF6, FGF13, NEFL, CYTL1, CHN1, LMO3, COCH, MYH11, KHDC4, GNAS, TRAK2,
OXTR, SORL1, PTGDS, PLAAT1, PRKCD, NPTX1, SLC75A1, GALNT12, EML1
